Gene set: LJP007 HEPG2 24H-quizartinib-10
Species: Homo sapiens
Database: Enrichr library LINCS L1000 Chem Pert
Set type: genes differentially expressed after treatment with a drug or compound
Resource: https://clue.io/

Up-regulated or higher (62):
- ACLY (ATP citrate lyase)
- AKR1B1 (aldo-keto reductase family 1 member B)
- AKR1B10 (aldo-keto reductase family 1 member B10)
- AKR1C2 (aldo-keto reductase family 1 member C2)
- ALDH1A3 (aldehyde dehydrogenase 1 family member A3)
- ANPEP (alanyl aminopeptidase, membrane)
- ATP2A2 (ATPase sarcoplasmic/endoplasmic reticulum Ca2+ transporting 2)
- CCL20 (C-C motif chemokine ligand 20)
- COL4A6 (collagen type IV alpha 6 chain)
- CTSL (cathepsin L)
- CYP51A1 (cytochrome P450 family 51 subfamily A member 1)
- DEPP1 (DEPP autophagy regulator 1)
- E2F2 (E2F transcription factor 2)
- ELOVL6 (ELOVL fatty acid elongase 6)
- EPHA3 (EPH receptor A3)
- FABP6 (fatty acid binding protein 6)
- FADS1 (fatty acid desaturase 1)
- FDFT1 (farnesyl-diphosphate farnesyltransferase 1)
- FOXF1 (forkhead box F1)
- FOXJ3 (forkhead box J3)
- GABRE (gamma-aminobutyric acid type A receptor subunit epsilon)
- GREM1 (gremlin 1, DAN family BMP antagonist)
- GUSBP11 (GUSB pseudogene 11)
- HK2 (hexokinase 2)
- HMGCS1 (3-hydroxy-3-methylglutaryl-CoA synthase 1)
- IDS (iduronate 2-sulfatase)
- IL1RN (interleukin 1 receptor antagonist)
- IL7R (interleukin 7 receptor)
- KYNU (kynureninase)
- LGALS4 (galectin 4)
- MAP1B (microtubule associated protein 1B)
- MAPK13 (mitogen-activated protein kinase 13)
- MARCKSL1 (MARCKS like 1)
- MICAL2 (microtubule associated monooxygenase, calponin and LIM domain containing 2)
- MSMO1 (methylsterol monooxygenase 1)
- MYH11 (myosin heavy chain 11)
- NTS (neurotensin)
- OAT (ornithine aminotransferase)
- PDE1A (phosphodiesterase 1A)
- PDZK1IP1 (PDZK1 interacting protein 1)
- PELI2 (pellino E3 ubiquitin protein ligase family member 2)
- PLAT (plasminogen activator, tissue type)
- PLVAP (plasmalemma vesicle associated protein)
- PMP22 (peripheral myelin protein 22)
- PRKAR2B (protein kinase cAMP-dependent type II regulatory subunit beta)
- PRSS2 (serine protease 2)
- PRSS3 (serine protease 3)
- PSMD10 (proteasome 26S subunit, non-ATPase 10)
- PTGIS (prostaglandin I2 synthase)
- REG1A (regenerating family member 1 alpha)
- RGS1 (regulator of G protein signaling 1)
- RGS5 (regulator of G protein signaling 5)
- ROBO1 (roundabout guidance receptor 1)
- SC5D (sterol-C5-desaturase)
- SPINK1 (serine peptidase inhibitor Kazal type 1)
- SQSTM1 (sequestosome 1)
- STC1 (stanniocalcin 1)
- TCN1 (transcobalamin 1)
- TFPI (tissue factor pathway inhibitor)
- TMEM164 (transmembrane protein 164)
- TXNRD1 (thioredoxin reductase 1)
- VIM (vimentin)

Down-regulated or lower (29):
- ALDOA (aldolase, fructose-bisphosphate A)
- AMOTL2 (angiomotin like 2)
- CCNA2 (cyclin A2)
- CD99 (CD99 molecule (Xg blood group))
- EREG (epiregulin)
- ESR1 (estrogen receptor 1)
- GGH (gamma-glutamyl hydrolase)
- H2BC8 (H2B clustered histone 8)
- HSPA8 (heat shock protein family A (Hsp70) member 8)
- ID4 (inhibitor of DNA binding 4)
- KIF20A (kinesin family member 20A)
- KLHL41 (kelch like family member 41)
- LOC100505650
- MYBPC1 (myosin binding protein C1)
- MYL1 (myosin light chain 1)
- NT5DC2 (5'-nucleotidase domain containing 2)
- PBK (PDZ binding kinase)
- S100A10 (S100 calcium binding protein A10)
- SLN (sarcolipin)
- TCF4 (transcription factor 4)
- TMEM260 (transmembrane protein 260)
- TNNC1 (troponin C1, slow skeletal and cardiac type)
- TPBG (trophoblast glycoprotein)
- TPD52L1 (TPD52 like 1)
- TPM2 (tropomyosin 2)
- TSPYL5 (TSPY like 5)
- TTN (titin)
- TXNIP (thioredoxin interacting protein)
- UCP2 (uncoupling protein 2)
